Organism: Homo sapiens
Source: Harmonizome dataset NIBR DRUG-seq U2OS MoA Box Gene Expression Profiles
Set type: drug perturbation
Association: gene-drug perturbation associations by differential expression of gene following drug perturbation
Measurement: gene expression by RNA-seq

Increased expression (5):
- CCT7 (chaperonin containing TCP1 subunit 7)
- NONO (non-POU domain containing octamer binding)
- PLAC8 (placenta associated 8)
- CISD1 (CDGSH iron sulfur domain 1)
- DAD1 (defender against cell death 1)

Set: BF-24-JN36_0.01uM
Dose=0.01uM, 6-[(3~{R})-3-oxidanylpyrrolidin-1-yl]-5-pyrimidin-5-yl-~{N}-[4-(trifluoromethyloxy)phenyl]pyridine-3-carboxamide, Allosteric ABL1 inhibitor targeting ABL1, ABL2 (Novartis, 89907349)
Link: https://pubchem.ncbi.nlm.nih.gov/compound/89907349
